Organism: Homo sapiens
Source: Harmonizome dataset LINCS L1000 CMAP Signatures of Differentially Expressed Genes for Small Molecules
Set type: small molecule perturbation
Association: gene-small molecule associations by differential expression of gene following small molecule perturbation
Measurement: gene expression by L1000 assay

Increased expression (41):
ABCA8, ABCG1, BST2, BTG2, CCDC92, CDC42BPA, CRISPLD2, FOSB, GADD45B, GAS1, GPATCH8, H1-2, ICAM1, ID2, IFI27, IFI44L, IFI6, JUNB, JUND, KRT7, MELK, MT1X, MT2A, MYO6, NPIPB3,
OAT, OLIG2, PALLD, PDGFRA, PLA2G15, PROM1, PVALB, RARRES1, SIK1, SQSTM1, SUV39H1, TFAP2A, TJP2, TTC3, VDAC1, ZFP36L2

Decreased expression (89):
1060P11.3, ALDH1A3, AQP3, ARG1, AZGP1, BDH1, CCDC86, CD200, CD24, CD27, CD44, CD48, CEACAM5, CEACAM6, CEMIP, CHI3L1, CLC, COL15A1, COL1A2, COL6A2, CPE, CXCL12, CYP1B1, EVI2A, FABP5,
FGF13, FGFBP1, GALNT3, GLUL, GPR88, GSTA1, GUCY1A1, HES1, HMGCS1, HMGCS2, HP, HSD17B6, ICAM3, IFRD2, IGFBP5, IGHM, IGKC, IGKV1-5, IGLJ3, IPO13, KRT6A, KRT6B, LCK, LEF1, LPAR6,
LY96, MAFB, MAGEA12, MAGEA3, MAGEA6, MAOA, MAPK13, MFAP2, MGP, MTA1, NIBAN1, NPRL2, OLFM4, PCOLCE, PEX11A, RGS1, RGS5, S100A2, S100A9, S100P, SDC2, SERPINB13, SERPINB2, SERPINB3, SERPINE2,
SFRP1, SLC27A2, SOX4, SPARC, SPINK5, SPP1, SPRR1A, SPRR1B, SPRR2B, SRD5A1, ST6GAL1, STC1, TGFA, TMEM158

Set: BRD-K13094524_PFI-1_HEPG2_24_h_3.33_um
